LJP006 HA1E 24H-Y-39983-0.37
Homo sapiens, Enrichr library LINCS L1000 Chem Pert

Set type: genes differentially expressed after treatment with a drug or compound
Resource: https://clue.io/

Up-regulated or higher (45):
- ABCA1 (ATP binding cassette subfamily A member 1)
- AKR1B1 (aldo-keto reductase family 1 member B)
- ALDH1A1 (aldehyde dehydrogenase 1 family member A1)
- ANKRD36B (ankyrin repeat domain 36B)
- ANXA1 (annexin A1)
- APOC1 (apolipoprotein C1)
- ARHGAP29 (Rho GTPase activating protein 29)
- ARL4C (ARF like GTPase 4C)
- C5 (complement C5)
- CADM1 (cell adhesion molecule 1)
- CAMK2N1 (calcium/calmodulin dependent protein kinase II inhibitor 1)
- CD40 (CD40 molecule)
- CEBPD (CCAAT enhancer binding protein delta)
- DDX3Y (DEAD-box helicase 3 Y-linked)
- FGFR4 (fibroblast growth factor receptor 4)
- FN1 (fibronectin 1)
- FOLR1 (folate receptor alpha)
- GPX1 (glutathione peroxidase 1)
- GSAP (gamma-secretase activating protein)
- HSD17B6 (hydroxysteroid 17-beta dehydrogenase 6)
- ID1 (inhibitor of DNA binding 1)
- IFI44L (interferon induced protein 44 like)
- IFI6 (interferon alpha inducible protein 6)
- IGFBP4 (insulin like growth factor binding protein 4)
- ITGA3 (integrin subunit alpha 3)
- ITGA6 (integrin subunit alpha 6)
- KCNMA1 (potassium calcium-activated channel subfamily M alpha 1)
- LYN (LYN proto-oncogene, Src family tyrosine kinase)
- MET (MET proto-oncogene, receptor tyrosine kinase)
- PAX8 (paired box 8)
- PHKA1 (phosphorylase kinase regulatory subunit alpha 1)
- PLAAT4 (phospholipase A and acyltransferase 4)
- SERPINA1 (serpin family A member 1)
- SKAP2 (src kinase associated phosphoprotein 2)
- SLC2A10 (solute carrier family 2 member 10)
- SNAP25 (synaptosome associated protein 25)
- SOX9 (SRY-box transcription factor 9)
- SRSF7 (serine and arginine rich splicing factor 7)
- STAT1 (signal transducer and activator of transcription 1)
- SULT1A1 (sulfotransferase family 1A member 1)
- TF (transferrin)
- TGM2 (transglutaminase 2)
- TM4SF1 (transmembrane 4 L six family member 1)
- TMT1A (thiol methyltransferase 1A)
- UBE2L6 (ubiquitin conjugating enzyme E2 L6)

Down-regulated or lower (46):
- ANK2 (ankyrin 2)
- BAG3 (BAG cochaperone 3)
- CALB1 (calbindin 1)
- CELF2 (CUGBP Elav-like family member 2)
- CFLAR (CASP8 and FADD like apoptosis regulator)
- CLIC3 (CLIC family member 3)
- DAAM1 (dishevelled associated activator of morphogenesis 1)
- DCN (decorin)
- DEPTOR (DEP domain containing MTOR interacting protein)
- DLK1 (delta like non-canonical Notch ligand 1)
- DSC2 (desmocollin 2)
- EDN1 (endothelin 1)
- EGF (epidermal growth factor)
- ELOVL1 (ELOVL fatty acid elongase 1)
- ENPP2 (ectonucleotide pyrophosphatase/phosphodiesterase 2)
- F13A1 (coagulation factor XIII A chain)
- FBLN5 (fibulin 5)
- FILIP1L (filamin A interacting protein 1 like)
- GAB2 (GRB2 associated binding protein 2)
- GAS7 (growth arrest specific 7)
- GATA6 (GATA binding protein 6)
- GREB1 (growth regulating estrogen receptor binding 1)
- HOMER2 (homer scaffold protein 2)
- IER3 (immediate early response 3)
- IGFBP3 (insulin like growth factor binding protein 3)
- IL32 (interleukin 32)
- INSIG1 (insulin induced gene 1)
- KLF6 (KLF transcription factor 6)
- LDLR (low density lipoprotein receptor)
- MFAP5 (microfibril associated protein 5)
- MGP (matrix Gla protein)
- MSX1 (msh homeobox 1)
- PDLIM5 (PDZ and LIM domain 5)
- PDZK1IP1 (PDZK1 interacting protein 1)
- PI3 (peptidase inhibitor 3)
- RAB25 (RAB25, member RAS oncogene family)
- SERPINB2 (serpin family B member 2)
- SERPINE1 (serpin family E member 1)
- SFRP1 (secreted frizzled related protein 1)
- SFRP4 (secreted frizzled related protein 4)
- SLC19A2 (solute carrier family 19 member 2)
- SLC24A3 (solute carrier family 24 member 3)
- SNCAIP (synuclein alpha interacting protein)
- SPRR2B (small proline rich protein 2B)
- TFAP2C (transcription factor AP-2 gamma)
- THBS2 (thrombospondin 2)
